Organism: Homo sapiens
Source: Harmonizome dataset LINCS L1000 CMAP Signatures of Differentially Expressed Genes for Small Molecules
Set type: small molecule perturbation
Association: gene-small molecule associations by differential expression of gene following small molecule perturbation
Measurement: gene expression by L1000 assay

Increased expression (125):
1060P11.3, ABCA1, ABCB6, ABCC1, ABHD4, AK1, AKR1B1, AKR1B10, AKR1C1, AKR1C2, ASNS, ATF3, ATP2B1, BNIP3, CADM1, CAPN2, CBR3, CCL5, CD44, CDKN1A, CHAC1, CHI3L1, CLU, COL9A2, CTSL,
CTTN, CYLD, DKK1, DKK3, DSE, DUSP1, EDEM1, EMC3, EPAS1, EPHA2, EPHX1, ETV5, FAS, FOLR1, FOSL1, FOXD1, FTH1, GABARAPL1, GADD45A, GAS6, GCLC, GCLM, GNA11, GPX2, GREM1,
GULP1, H2BC21, HLA-B, HMOX1, HSPA1A, HTATIP2, IDS, IER5, IFRD1, IL10RA, IL1R2, JAG1, KCTD5, KDM3A, KEAP1, KLHL21, KMT5B, LCN2, LRP10, MAFG, MAP1LC3B, ME1, MICAL2, MIR22HG, MOSPD1,
MT1X, NMRK1, NPC1, NPC2, PCSK1N, PDGFA, PHLDA3, PI3, PIR, PNKP, PPFIA1, PPP1R15A, PRPF40A, PRUNE2, PSMD2, RAP1GAP, RBKS, RND3, RPS27L, S100A7, S100A8, S100A9, S100P, SAT1, SEL1L3,
SESN1, SFN, SLC48A1, SLC7A11, SMAD3, SMOX, SOWAHC, SOX9, SQSTM1, STOM, TBX3, TFE3, TMEM158, TNPO1, TPP1, TUBB2A, TUBB2B, TUFT1, TXNRD1, UCHL1, UPP1, WARS1, WDR45, ZMAT3, ZNF12

Decreased expression (214):
ESPL1, SMC2, MELK, NCAPH, KIF18B, UCP2, CDC7, FUS, MCM2, MUC1, DCPH1, COL3A1, KIF23, SORL1, PIK3R1, DEPTOR, DLGAP5, PLS1, ASF1B, C3, TFPI, NAT1, ASRGL1, LOC100505650, IFIT1,
CDK1, VCAN, UNG, VRK1, TACSTD2, CCNF, TCF7L2, PSIP1, HNRNPDL, ISG15, NCAPG2, TYMS, PRSS23, CCNA2, CXCL12, EFNB3, IFITM2, SIAH2, TFF1, LAMB1, H2AX, KLK11, WFDC2, FANCI, MKI67,
SMC4, ASPM, RAD51AP1, ESR1, DTL, GREB1, COL1A2, CYB5A, SELENBP1, FABP7, CCNE2, ATF1, ECT2, NFIB, TMPO, CENPF, MCM10, MCM6, GINS2, MAD2L1, BCHE, ELOVL6, PLK4, PRIM1, CENPA,
UBE2C, TFPI2, KRT15, BRIP1, TBC1D9, F12, PBX1, STMN1, RHOBTB3, MYBL1, E2F8, IFITM3, FEN1, DNA2, SLC19A2, MREG, CA12, ARL6IP5, MARCKS, MMD, KPNA2, ZWINT, LRIG1, SCGB1D2, CHEK2,
SPC25, CENPU, PRC1, FAM13A, FGB, NHERF1, GLRX, IGF1, C7, NEK2, GTSE1, MYB, MCAM, SPON1, PLCB1, DMAC2L, CDKN2C, PTGDS, BIRC5, PEG10, ARHGDIB, SUB1, NPY1R, HNMT, SPDEF,
DSCC1, YEATS4, POLE2, KIF11, NUSAP1, TOP2A, CRABP2, NCAPG, GNAS, RFC3, MBP, LMNB1, MSH6, MCM4, PRAME, IGFBP4, MARCKSL1, NRIP1, DCK, LYPLA1, PAFAH1B3, MXRA5, LGALS3BP, TUBB, ENPP2,
MANSC1, DNAJC12, RACGAP1, NBN, KIF15, MRPL15, HOXB6, FBP1, HJURP, MUC16, NR2F2, MGP, TMEM106C, SCUBE2, ATAD2, CEP55, HNRNPF, TSPAN6, CDCA3, DUT, HOXC6, LUM, TMEM14A, LY6E, TNFSF10,
HEBP1, GINS1, PGAM1, CKS2, ERBB3, DHFR, NET1, HES1, SERPINF1, GALNT6, CP, CDCA4, CD200, UBE2N, WEE1, TUBA1A, PBK, PLK1, BUB1, RRM2, PAICS, HMGB2, SOX4, SMARCE1, TMEM97,
FBXO5, RRM1, CDK2, XBP1, IL1RAP, KRT19, MCM3, CDK4, IGFBP2, ELF1, TPX2, TFF3, PCLAF, AGR2

Set: BRD-A37735495_2-[(chloroacetyl)(4-fluorophenyl)amino]-N-cyclohexyl-2-pyridin-3-ylacetamide_MCF7_24.0_h_10.0_um
